Gene list: Fingolimod (hydrochloride)_LS 180
Species: Homo sapiens
Database: Harmonizome dataset Tahoe Therapeutics Tahoe 100M Perturbation Atlas
Description: Fingolimod (hydrochloride) perturbation in LS 180 cell line (Tahoe Therapeutics)
Set type: drug perturbation
Association: gene-drug perturbation associations by differential expression of gene following drug perturbation
Measurement: gene expression by RNA-seq

Increased expression (100):
- GAPDH (glyceraldehyde-3-phosphate dehydrogenase)
- PTMA (prothymosin alpha)
- TXNIP (thioredoxin interacting protein)
- PABPC1 (poly(A) binding protein cytoplasmic 1)
- NDRG1 (N-myc downstream regulated 1)
- SLC12A2 (solute carrier family 12 member 2)
- DSPP (dentin sialophosphoprotein)
- P4HA1 (prolyl 4-hydroxylase subunit alpha 1)
- GOLGA4 (golgin A4)
- LMO7 (LIM domain 7)
- FAM13A (family with sequence similarity 13 member A)
- LDHA (lactate dehydrogenase A)
- EZR (ezrin)
- ANXA2 (annexin A2)
- ITGA6 (integrin subunit alpha 6)
- ATP1B1 (ATPase Na+/K+ transporting subunit beta 1)
- HSP90AB1 (heat shock protein 90 alpha family class B member 1)
- EREG (epiregulin)
- KIF5B (kinesin family member 5B)
- ESYT2 (extended synaptotagmin 2)
- SPTBN1 (spectrin beta, non-erythrocytic 1)
- NCOR1 (nuclear receptor corepressor 1)
- TNFRSF10B (TNF receptor superfamily member 10b)
- FAT1 (FAT atypical cadherin 1)
- MACF1 (microtubule actin crosslinking factor 1)
- VEGFA (vascular endothelial growth factor A)
- KRT18 (keratin 18)
- KDM7A (lysine demethylase 7A)
- PIGR (polymeric immunoglobulin receptor)
- ABHD2 (abhydrolase domain containing 2, acylglycerol lipase)
- EEF2 (eukaryotic translation elongation factor 2)
- ENO1 (enolase 1)
- PTPRR (protein tyrosine phosphatase receptor type R)
- DSG2 (desmoglein 2)
- EPCAM (epithelial cell adhesion molecule)
- HSP90B1 (heat shock protein 90 beta family member 1)
- ITPRID2 (ITPR interacting domain containing 2)
- ZFAND3 (zinc finger AN1-type containing 3)
- RNF145 (ring finger protein 145)
- CANX (calnexin)
- RBPJ (recombination signal binding protein for immunoglobulin kappa J region)
- HSD17B12 (hydroxysteroid 17-beta dehydrogenase 12)
- GFPT1 (glutamine--fructose-6-phosphate transaminase 1)
- YWHAZ (tyrosine 3-monooxygenase/tryptophan 5-monooxygenase activation protein zeta)
- TMF1 (TATA element modulatory factor 1)
- DSCAM (DS cell adhesion molecule)
- UBA6 (ubiquitin like modifier activating enzyme 6)
- NPM1 (nucleophosmin 1)
- KDM3A (lysine demethylase 3A)
- SLC7A11 (solute carrier family 7 member 11)
- GCC2 (GRIP and coiled-coil domain containing 2)
- RPS2 (ribosomal protein S2)
- SLC35A3 (solute carrier family 35 member A3)
- GPRC5A (G protein-coupled receptor class C group 5 member A)
- FNBP1L (formin binding protein 1 like)
- PGK1 (phosphoglycerate kinase 1)
- WDR45B (WD repeat domain 45B)
- UBE2H (ubiquitin conjugating enzyme E2 H)
- OGA (O-GlcNAcase)
- MED13L (mediator complex subunit 13L)
- PPARG (peroxisome proliferator activated receptor gamma)
- TRIM2 (tripartite motif containing 2)
- TPD52 (tumor protein D52)
- PKM (pyruvate kinase M1/2)
- SETD5 (SET domain containing 5)
- PPP2R2A (protein phosphatase 2 regulatory subunit Balpha)
- ARHGAP5 (Rho GTPase activating protein 5)
- USP34 (ubiquitin specific peptidase 34)
- KMT2E (lysine methyltransferase 2E (inactive))
- PTBP3 (polypyrimidine tract binding protein 3)
- ADD3 (adducin 3)
- RNF43 (ring finger protein 43)
- MBNL2 (muscleblind like splicing regulator 2)
- MLEC (malectin)
- TTC3 (tetratricopeptide repeat domain 3)
- CCNY (cyclin Y)
- EIF1 (eukaryotic translation initiation factor 1)
- EXOC1 (exocyst complex component 1)
- CLTC (clathrin heavy chain)
- BAIAP2L1 (BAR/IMD domain containing adaptor protein 2 like 1)
- RPS6 (ribosomal protein S6)
- EHF (ETS homologous factor)
- SPAG9 (sperm associated antigen 9)
- PLS1 (plastin 1)
- KMT2C (lysine methyltransferase 2C)
- PTEN (phosphatase and tensin homolog)
- CSNK1A1 (casein kinase 1 alpha 1)
- UBC (ubiquitin C)
- USP6NL (USP6 N-terminal like)
- KLF3 (KLF transcription factor 3)
- MXI1 (MAX interactor 1, dimerization protein)
- GSK3B (glycogen synthase kinase 3 beta)
- SHROOM3 (shroom family member 3)
- PLAUR (plasminogen activator, urokinase receptor)
- SRP54 (signal recognition particle 54)
- BBX (BBX high mobility group box domain containing)
- CD2AP (CD2 associated protein)
- PRAG1 (PEAK1 related, kinase-activating pseudokinase 1)
- ZNF292 (zinc finger protein 292)
- AREG (amphiregulin)

Decreased expression (100):
- NPSR1 (neuropeptide S receptor 1)
- HSP90AA1 (heat shock protein 90 alpha family class A member 1)
- VCL (vinculin)
- GMDS (GDP-mannose 4,6-dehydratase)
- NALF1 (NALCN channel auxiliary factor 1)
- FHIT (fragile histidine triad diadenosine triphosphatase)
- PDE4D (phosphodiesterase 4D)
- CEMIP (cell migration inducing hyaluronidase 1)
- RAD51B (RAD51 paralog B)
- IMMP2L (inner mitochondrial membrane peptidase subunit 2)
- SLCO1B3-SLCO1B7 (SLCO1B3-SLCO1B7 readthrough)
- ONECUT3 (one cut homeobox 3)
- SLC35F3 (solute carrier family 35 member F3)
- MAML3 (mastermind like transcriptional coactivator 3)
- GRIN2B (glutamate ionotropic receptor NMDA type subunit 2B)
- ACTG1 (actin gamma 1)
- EGFR (epidermal growth factor receptor)
- TMSB10 (thymosin beta 10)
- TRAPPC9 (trafficking protein particle complex subunit 9)
- EXT1 (exostosin glycosyltransferase 1)
- DIAPH3 (diaphanous related formin 3)
- PTPRK (protein tyrosine phosphatase receptor type K)
- LPP (LIM domain containing preferred translocation partner in lipoma)
- HMGB1 (high mobility group box 1)
- LAMA4 (laminin subunit alpha 4)
- CCSER1 (coiled-coil serine rich protein 1)
- AGAP1 (ArfGAP with GTPase domain, ankyrin repeat and PH domain 1)
- AHNAK (AHNAK nucleoprotein)
- PSD3 (pleckstrin and Sec7 domain containing 3)
- PKP4 (plakophilin 4)
- SAMD5 (sterile alpha motif domain containing 5)
- PDLIM5 (PDZ and LIM domain 5)
- PPP3CA (protein phosphatase 3 catalytic subunit alpha)
- PCDH9 (protocadherin 9)
- DCBLD2 (discoidin, CUB and LCCL domain containing 2)
- RPL23 (ribosomal protein L23)
- RPL35A (ribosomal protein L35a)
- GREB1L (GREB1 like retinoic acid receptor coactivator)
- INTS6 (integrator complex subunit 6)
- NSD2 (nuclear receptor binding SET domain protein 2)
- ECT2 (epithelial cell transforming 2)
- EXOC4 (exocyst complex component 4)
- PTPRB (protein tyrosine phosphatase receptor type B)
- WWOX (WW domain containing oxidoreductase)
- GNB1 (G protein subunit beta 1)
- ZSWIM6 (zinc finger SWIM-type containing 6)
- SMYD3 (SET and MYND domain containing 3)
- MUC5B (mucin 5B, oligomeric mucus/gel-forming)
- TRMT11 (tRNA methyltransferase 11)
- MBNL1 (muscleblind like splicing regulator 1)
- LSAMP (limbic system associated membrane protein)
- PLEKHA6 (pleckstrin homology domain containing A6)
- NABP1 (nucleic acid binding protein 1)
- CFAP44 (cilia and flagella associated protein 44)
- MAML2 (mastermind like transcriptional coactivator 2)
- HSPA5 (heat shock protein family A (Hsp70) member 5)
- SUPT3H (SPT3 homolog, SAGA and STAGA complex component)
- UGGT2 (UDP-glucose glycoprotein glucosyltransferase 2)
- DDX5 (DEAD-box helicase 5)
- SPIDR (scaffold protein involved in DNA repair)
- ANO1 (anoctamin 1)
- RABGAP1L (RAB GTPase activating protein 1 like)
- SETX (senataxin)
- PTPRG (protein tyrosine phosphatase receptor type G)
- ZBTB20 (zinc finger and BTB domain containing 20)
- SCLT1 (sodium channel and clathrin linker 1)
- BICD1 (BICD cargo adaptor 1)
- TPM1 (tropomyosin 1)
- THSD4 (thrombospondin type 1 domain containing 4)
- MTAP (methylthioadenosine phosphorylase)
- RPL9 (ribosomal protein L9)
- TUBB (tubulin beta class I)
- GULP1 (GULP PTB domain containing engulfment adaptor 1)
- TPT1 (tumor protein, translationally-controlled 1)
- POF1B (POF1B actin binding protein)
- GPR39 (G protein-coupled receptor 39)
- MUC5AC (mucin 5AC, oligomeric mucus/gel-forming)
- CATSPERB (catsper channel auxiliary subunit beta)
- F3 (coagulation factor III, tissue factor)
- DENND1A (DENN domain containing 1A)
- STPG4 (sperm-tail PG-rich repeat containing 4)
- HMGA2 (high mobility group AT-hook 2)
- GALNT5 (polypeptide N-acetylgalactosaminyltransferase 5)
- KIAA1549L (KIAA1549 like)
- VWA8 (von Willebrand factor A domain containing 8)
- TUBB4B (tubulin beta 4B class IVb)
- UBAP2 (ubiquitin associated protein 2)
- COMMD10 (COMM domain containing 10)
- MARCHF3 (membrane associated ring-CH-type finger 3)
- IGF1R (insulin like growth factor 1 receptor)
- ATP2A2 (ATPase sarcoplasmic/endoplasmic reticulum Ca2+ transporting 2)
- AEBP2 (AE binding protein 2)
- PRKDC (protein kinase, DNA-activated, catalytic subunit)
- EIF4G3 (eukaryotic translation initiation factor 4 gamma 3)
- FUS (FUS DNA/RNA binding protein)
- HDAC4 (histone deacetylase 4)
- CEP128 (centrosomal protein 128)
- KHDRBS3 (KH RNA binding domain containing, signal transduction associated 3)
- TENM3 (teneurin transmembrane protein 3)
- CMSS1 (cms1 ribosomal small subunit homolog)
